TMEM79
Homo sapiens, Harmonizome dataset CM4AI KOLF21J CRISPRi Gene Perturbation Atlas

transmembrane protein 79.  (NCBI Entrez Gene Database, 84283)

Set type: gene perturbation
Association: gene-gene perturbation associations by differential expression of gene A following perturbation of gene B
Measurement: gene expression by RNA-seq

Increased expression (258):
RLBP1, FABP1, PCDHB6, PCDHB2, SLC35G6, HORMAD2, SLC4A9, MRPL53, ZBTB42, RNF168, OR10A2, AADACL4, TNFRSF6B, SCGB3A1, SLC26A7, HHEX, FPR2, TBX20, SLC22A16, MEP1A, DNM1L, ZACN, PDE6G, TNFRSF13B, TXLNB,
TIFAB, PAX8, SLC22A13, KCNE1, CPB1, ANKK1, LRRIQ4, S100A2, NPIPA8, WNT8B, GNRH2, LRRC61, SETSIP, HYPK, KCNE4, OCM2, SHISA7, ARHGAP36, GFAP, LILRB5, RPP38, FABP2, SSTR5, FAM184B, SLC5A11,
PTGFR, SLC6A1, DRP2, IL2RB, CIMIP2C, SMIM36, TMEM275, CFAP65, MISP3, ERVW-1, RAG2, ROPN1L, LTB4R2, GPR33, CXCL13, FMO1, CPHXL2, LORICRIN, EOLA1, TEX53, REELD1, PEAK3, IHO1, CLEC20A, SEPTIN12,
TENT5D, GARIN6, CATSPERZ, PLAAT2, CCDC198, ADRB3, DGCR6L, C1orf162, PSAPL1, AGT, LOC124901872, VSX2, CHRD, IRF5, CLDN2, VIT, TUBA3D, KLHL33, DMBX1, TBX3, PGA5, LY6H, MAGIX, ZNF705A, HTR3E,
VPS33B, NDP, HNF1A, GDF6, ZAR1L, OOSP1, NGRN, CAPN11, GALR3, PATE2, ZMYND12, TMEM150B, RBM20, MKNK2, CALR3, PTPN22, FSHR, NGB, CDH17, GPR61, FZD1, FUT6, CYTH2, CDH22, PLCD4,
CARD6, HNRNPA0, SHOX, CTSF, DAW1, CABP7, APOB, GRK7, KCNS2, ACTC1, P2RY13, ENTPD1, HUS1B, LRRIQ3, APOC2, TNR, CLDN34, LRTM2, RPA4, IL17REL, TEX12, TEKT2, ISL2, LYL1, FOXRED2,
SRGN, CAMK2B, SNTN, KCNA2, SPDEF, MEIG1, TMEM52B, ZC3H11B, ZNF703, NLRP9, PLA2G2C, SERPINB8, LMX1A, TMEM132C, GAD2, ATG4A, MUC13, ATP1A4, EVI2A, GYS2, TNFSF4, NMUR2, RTP4, CHRNA10, CLNK,
CETP, MAGEB17, SPTLC1, GCM1, NYX, FCAR, ALLC, LCP2, SDHD, NXF3, TAS2R46, EFCC1, CYP2C19, CDCP2, NOS3, ERFE, HES3, VEGFD, HSPB6, EPHA5, EFHC2, C17orf75, SPTLC2, FAM76A, HJV,
ABTB1, AGGF1, NECAP1, SPINT2, OTUD7A, ENGASE, BLOC1S6, PARVG, KCTD2, SOBP, HPF1, IFIT1, TRAK1, FHOD1, FER1L5, PIGC, SALL3, TMEM150A, ZNF281, NBEA, PHYHD1, RPAP2, NSUN3, WRNIP1, KLHL36,
JADE1, PLA2G7, SPOCK1, PSMD9, GPR82, BCAT1, ORC5, CDK11A, SIKE1, VASN, SRSF2, CEP63, PET100, KIAA1328, RUNX1, FNIP2, SSH2, GPAT4, COLQ, CXXC5, FKBP3, SRSF5, ATR, TMED2, ADGRF3,
WDR36, CA8, INO80C, NPHP1, TTK, ANKHD1, DCAF16, POMK

Decreased expression (117):
- CSP2 (CS pseudogene 2)
- CPLX1 (complexin 1)
- GNRH1 (gonadotropin releasing hormone 1)
- MGARP (mitochondria localized glutamic acid rich protein)
- CA9 (carbonic anhydrase 9)
- SLC39A5 (solute carrier family 39 member 5)
- NFAM1 (NFAT activating protein with ITAM motif 1)
- CCDC142 (coiled-coil domain containing 142)
- DUSP15 (dual specificity phosphatase 15)
- STK31 (serine/threonine kinase 31)
- PRDM1 (PR/SET domain 1)
- MEIOB (meiosis specific with OB-fold)
- LILRB3 (leukocyte immunoglobulin like receptor B3)
- GGN (gametogenetin)
- VWC2L (von Willebrand factor C domain containing 2 like)
- GALNT9 (polypeptide N-acetylgalactosaminyltransferase 9)
- SESN2 (sestrin 2)
- LKAAEAR1 (LKAAEAR motif containing 1)
- WFDC13 (WAP four-disulfide core domain 13)
- ZNF469 (zinc finger protein 469)
- PCDHB4 (protocadherin beta 4)
- MMD2 (monocyte to macrophage differentiation associated 2)
- CNGA4 (cyclic nucleotide gated channel subunit alpha 4)
- SLC22A8 (solute carrier family 22 member 8)
- HEYL (hes related family bHLH transcription factor with YRPW motif like)
- PNLIPRP2 (pancreatic lipase related protein 2 (gene/pseudogene))
- CEP85L (centrosomal protein 85L)
- LINGO3 (leucine rich repeat and Ig domain containing 3)
- H2BC17 (H2B clustered histone 17)
- FAM131C (family with sequence similarity 131 member C)
- ADPRH (ADP-ribosylarginine hydrolase)
- TMEM120B (transmembrane protein 120B)
- KALRN (kalirin RhoGEF kinase)
- LOC390937
- RNASE4 (ribonuclease A family member 4)
- IRF6 (interferon regulatory factor 6)
- IRF4 (interferon regulatory factor 4)
- ARHGAP9 (Rho GTPase activating protein 9)
- TMEM179 (transmembrane protein 179)
- ANKRD7 (ankyrin repeat domain 7)
- NR6A1 (nuclear receptor subfamily 6 group A member 1)
- BMX (BMX non-receptor tyrosine kinase)
- NEK3 (NIMA related kinase 3)
- NLRC5 (NLR family CARD domain containing 5)
- TPTE2 (transmembrane phosphoinositide 3-phosphatase and tensin homolog 2)
- TIGD2 (tigger transposable element derived 2)
- LSMEM1 (leucine rich single-pass membrane protein 1)
- PROZ (protein Z, vitamin K dependent plasma glycoprotein)
- ZNF85 (zinc finger protein 85)
- MUC19 (mucin 19, oligomeric (gene/pseudogene))
- CRYBB3 (crystallin beta B3)
- CRHR2 (corticotropin releasing hormone receptor 2)
- NID2 (nidogen 2)
- LCN2 (lipocalin 2)
- ZNF3 (zinc finger protein 3)
- GLDN (gliomedin)
- AP1S2 (adaptor related protein complex 1 subunit sigma 2)
- KLF5 (KLF transcription factor 5)
- QRFP (pyroglutamylated RFamide peptide)
- MOG (myelin oligodendrocyte glycoprotein)
- PCDHGA5 (protocadherin gamma subfamily A, 5)
- AOAH (acyloxyacyl hydrolase)
- NPIPA2 (nuclear pore complex interacting protein family member A2)
- XKR8 (XK related 8)
- ATPSCKMT (ATP synthase c subunit lysine N-methyltransferase)
- MEMO1 (mediator of cell motility 1)
- TMEM187 (transmembrane protein 187)
- ZMYND19 (zinc finger MYND-type containing 19)
- RAI2 (retinoic acid induced 2)
- SCX (scleraxis bHLH transcription factor)
- LGI2 (leucine rich repeat LGI family member 2)
- ITPKC (inositol-trisphosphate 3-kinase C)
- ZNF394 (zinc finger protein 394)
- KHDC1 (KH domain containing 1)
- POU3F4 (POU class 3 homeobox 4)
- ANK2 (ankyrin 2)
- VMA22 (vacuolar ATPase assembly factor VMA22)
- RDH14 (retinol dehydrogenase 14)
- ZIC3 (Zic family zinc finger 3)
- KIF20B (kinesin family member 20B)
- AKNA (AT-hook transcription factor)
- FDXACB1 (ferredoxin-fold anticodon binding domain containing 1)
- GRAMD2A (GRAM domain containing 2A)
- SNTG2 (syntrophin gamma 2)
- ARAF (A-Raf proto-oncogene, serine/threonine kinase)
- GPR176 (G protein-coupled receptor 176)
- ARMC5 (armadillo repeat containing 5)
- NUTM2E (NUT family member 2E)
- SMIM26 (small integral membrane protein 26)
- PAWR (pro-apoptotic WT1 regulator)
- KCNV2 (potassium voltage-gated channel modifier subfamily V member 2)
- WDR45B (WD repeat domain 45B)
- KANK4 (KN motif and ankyrin repeat domains 4)
- ARG2 (arginase 2)
- PPID (peptidylprolyl isomerase D)
- KCTD1 (potassium channel tetramerization domain containing 1)
- DTX3 (deltex E3 ubiquitin ligase 3)
- THSD7B (thrombospondin type 1 domain containing 7B)
- ESRRG (estrogen related receptor gamma)
- RLIM (ring finger protein, LIM domain interacting)
- ITGA4 (integrin subunit alpha 4)
- LRSAM1 (leucine rich repeat and sterile alpha motif containing 1)
- MRPL15 (mitochondrial ribosomal protein L15)
- YY1AP1 (YY1 associated protein 1)
- HNRNPUL1 (heterogeneous nuclear ribonucleoprotein U like 1)
- ARMC9 (armadillo repeat containing 9)
- MBNL2 (muscleblind like splicing regulator 2)
- ARMC2 (armadillo repeat containing 2)
- AIFM2 (AIF family member 2, ferroptosis suppressor)
- ZNF696 (zinc finger protein 696)
- PAK3 (p21 (RAC1) activated kinase 3)
- ADAMTS13 (ADAM metallopeptidase with thrombospondin type 1 motif 13)
- USP49 (ubiquitin specific peptidase 49)
- ODF2 (outer dense fiber of sperm tails 2)
- SPIN4 (spindlin family member 4)
- TNFRSF12A (TNF receptor superfamily member 12A)
- TTLL7 (tubulin tyrosine ligase like 7)
